MGS45 C2c12 myotube diff v undiff PMID 14688207
Homo sapiens, Enrichr library SysMyo Muscle Gene Sets

Study: PMID:14688207
Set type: genes differentially expressed in disease samples or models against controls
Resource: http://sys-myo.rhcloud.com/

Down-regulated or lower (339):
1110001A16RIK, 1810009A15RIK, 2310002L13RIK, 2310008H09RIK, 2610002D18RIK, 2810417H13RIK, 4632434I11RIK, 4930579G24RIK, 4931408A02RIK, 5730494M16RIK, ABCC1, ACKR3, ACOT7, ACSL5, ACTN1, ADGRG3, ADSS2, AHCY, AK2, AKAP12, ALAD, ALCAM, ALYREF, AMD1, ANLN,
ANXA3, AQP1, ASF1B, ASPM, ATF3, ATP5F1C, AURKA, BC048355, BCAT1, BLNK, BRCA1, BUB1, C330027C09RIK, CAD, CAVIN2, CBX3, CCNA2, CCNB1, CCND1, CCNE2, CCNF, CCT5, CD44, CDC20, CDC25C,
CDC45, CDC6, CDCA5, CDCA7L, CDCA7SNRNP40, CDCA8, CDK1, CDT1, CHAF1A, CHAF1B, CHEK1, CKAP2, CKLF, CKS1B, CKS2, CLDN12, CLSPN, CRYBG1, CSE1L, CSF1, CSNK2A2, CTPS1, CXCL1, CXCL5, CYP1B1,
D030056L22RIK, D10WSU102E, DCK, DCTD, DDX18, DDX21, DIAPH3, DLGAP5, DLX2, DLX3, DNA2, DNAJC2, DPH5, DTL, DUSP9, E2F1, EBNA1BP2, ECT2, EDN1, ENOPH1, EPHA2, EPS8, ERCC6LBIRC5, EREG, ETV4,
EXO1, EZH2, FANCB, FBL, FBLN1, FEN1, FIGNL1, FKBP4, FLNB, FOXC2, FOXM1, FTSJ3, FXYD5DCTPP1, G6PDX, GAR1, GCLM, GDNF, GJA1, GJB3, GM10068, GM10184, GM10259, GM10275, GM4737, GM6984,
GM9396, GM9797, GMNN, GPD2, GPR137B, GPR21, GRWD1, GSG2RRM1, GSR, GSTA4, GTSE1, GYK, H2AZ1, HAS1, HAT1, HAUS6, HELLS, HHIP, HMG20A, HMGB1, HMGB2, HMGB3, HNRNPAB, HSPE1, ID3,
IFRD1, IFRD2, IGFBP2, INCENP, IPO11, IPO5, KIF11, KIF20A, KIF23, KIF2C, KIF4A, KITLG, KPNA2, KPNB1, KRT13, LBR, LIG1, LIN92700029M09RIK, LMNB1, LNP, LRP8, LRRFIP1, LSM11, LSM3, LY75,
MACROH2A1, MAD2L1, MCM10, MCM2, MCM3, MCM4, MCM5, MCM7, MIS18BP1, MKI67, MMS22L, MND1, MNS1, MRE11, MRPL12, MYB, MYBL2, MYF5, NAA10, NAP1L1, NASP, NCAPH, NEK2, NHP2, NME1,
NOCT, NOP2, NOP56, NOP58, NPM3, NQO1, NSUN2, NUCLEOLIN, NUP107, NUP50, NUP54, NUP62, NUP85, NUSAP1, ODC1, ORC1, ORC6, OSBP2, PA2G4, PABPC1, PCOLCE2, PDK4, PFAS, PHEX, PIF1,
PIMREG, PKP2, PLAUR, PLIN2, PLK1, PLK4, PMF1, PNP, POLA1, POLA2, POLD2, POLE2, POLR2A, PPA1, PPARG, PPIH, PPM1G, PPP2R5D, PRC1, PRIM1, PRIM2, PRL2C22610034B18RIK, PROCR, PRPF4, PRPS1,
PRPS2, PTGS2BZW2, PTTG1, PYCR2, RACGAP1, RAD51, RAD51AP1, RANBP1, RANGAP1, RBL1, RCC1, RCC2, RFC1, RFC4, RGS19, RPA1, RPA3, RPL12, RRM2, RRP15, RRP1B, RTEL1, RUNX2, RUVBL2, SERPINB2,
SERPINE1, SESN2, SET, SGK1, SHMT1, SIGMAR1, SINHCAF, SKA1, SKP2, SLBP, SLC19A1, SLC19A2, SLC39A6, SLC48A1, SMC2, SMC4, SNRPA1, SNRPD3, SNX5, SPAG5, SPDL1, SPECC1, SRXN1, SSRP1, STIL,
STK39, SUV39H2, TACC3, TAF1D, TAF9, TAFA5, TCF19, TERF1, TES, TFDP1, THBD, TIMM8A1, TIPIN, TMPO, TOMM40, TOP2A, TOPBP1, TP53, TRAIP, TRIM37, TRIM59, TRIP13, TROAP, TSC22D2, TTK,
TWIST2, TYMS, UBE2T, UCK2, UHRF1, UPF3B, USP1, VRK1, WDHD1, WDR43, WDR46, WWC1, XPO1, ZIK1
